Organism: Homo sapiens
Source: Enrichr library Diabetes Perturbations GEO 2022
Set type: genes differentially expressed in disease samples or models against controls
Resource: https://appyters.maayanlab.cloud/#/Gene_Expression_T2D_Signatures

Down-regulated or lower (201):
G6PC2, TOX2, PIANP, DCT, RBP3, HS3ST5, TMC3, PTN, PLD4, CASQ2, TMEM200A, AKAP6, OAS2, SLC6A19, TUBB3, SDK2, LRTM1, CD79A, AQP4, VSTM2L, BMP1, SLC5A1, IFIT2, LYPD6, SPI1,
SYNPO2, COL19A1, CDH7, F13A1, CNTN4, SNCG, SLC5A10, CD44, COL6A6, CPLX1, SLC10A4, KCNMB1, VCAN, MYO3A, PYY, FAM107A, PLA2G7, CNIH2, MPEG1, LRRC3B, CHRM3, PRSS3, PPP1R1A, ADAP1, ST8SIA2,
RYR3, SLC18A3, MMRN1, ATP13A5, RTP1, MC4R, ADAMDEC1, IQGAP2, SLC19A3, PDX1, FGL2, HECW1, USH2A, NEFL, PLD5, CER1, CDH23, PTPRM, LRRN2, MAGEE2, GAL3ST2, SGCZ, RNF182, AIF1, UBE3C,
MARCO, C1QC, MNX1, NRK, NRSN2, DNASE1L3, TAGLN3, TMPRSS7, P2RY6, FGFR4, ERICH6, TRPM5, ADRA2A, HAUS4, MUC4, TAC1, WFIKKN2, AXL, ENDOU, SCEL, MROH7, VIP, CTCFL, TIMD4, ALOX12B,
CHRNA3, KCNF1, SNCA, GRP, SRCIN1, CCDC85B, MFSD2A, IAPP, TMEM26, FAM151A, TH, CDH4, BCL2L14, UNC13C, CXCL2, FXYD3, INPP4B, TRPM3, ADAP2, FCAMR, IGSF1, GATM, DKK3, SHISA9, CCDC33,
IL22RA2, NETO1, CLEC7A, TMEM154, LYPD6B, C5AR1, SP6, EMP2, BATF2, MLXIPL, RAB6B, SLC39A8, APOE, FXYD2, VSIG8, NPSR1, CDH24, DEFB1, FOLR1, PLPPR1, SLC5A7, LDB2, KCNIP1, KCNG3, GRM8,
TMEM139, MAGEB16, LMO3, LANCL3, TBX3, ST6GAL2, F5, KCNC2, SLC4A10, GUCY2C, VAV3, OTC, CACNA2D3, MOXD1, PGR, EPHA10, TMEM132B, SHANK2, SEZ6L, UGT1A9, CTSS, VLDLR, PAPSS2, GRM1, NPY,
GAP43, TNFRSF21, TSPAN10, LGI3, GPR45, EFEMP1, KCNA4, SYT6, KCNA6, ADORA2B, TYROBP, UNC5B, KLHL1, C1QB, MRC1, TGFBI, HTR3A, LONRF3, LRRC4C, CDX4, STMN2, ITIH1, CSF1R, COLQ, CBLN2,
PRPH

Gene set: GSE109285 Mature-OE-OE-Express-PDX1 Mm
Study: GSE109285
